CPC006 HA1E 24H-BRD-K99696746-10.0
Homo sapiens, Enrichr library LINCS L1000 Chem Pert

Set type: genes differentially expressed after treatment with a drug or compound
Resource: https://clue.io/

Up-regulated or higher (35):
AGRN, ALOX5AP, AP2S1, APOC4, ASGR2, ATG12, AURKA, BMAL1, BRCA2, CBLL1, CEP104, CEP76, CTSE, DDX19A, GYG2, HESX1, HSPG2, ICAM2, IDH1, IDH2, IFNAR1, IFT122, IFT81, IL6ST, ITCH,
KARS1, KIAA0509, KNL1, LHCGR, MEAK7, MOG, P2RY13, PYCR3, RASA1, SYTL2

Down-regulated or lower (25):
CSTF1 GTSE1 GAR1 DUSP4 ATOX1 BIRC3 DNASE1L1 TMCO1 CASP2 CEP97 APMAP DTNA FRMPD1 BMP2K NALF2 PSMD9 SLC2A6 BBS4 ARHGEF2 EPHX2 HAVCR1 CYCS EDDM3B BGN CHD7
